# Fingolimod (hydrochloride)_PANC-1

Organism: Homo sapiens
Source: Harmonizome dataset Tahoe Therapeutics Tahoe 100M Perturbation Atlas
Set type: drug perturbation
Association: gene-drug perturbation associations by differential expression of gene following drug perturbation
Measurement: gene expression by RNA-seq

Fingolimod (hydrochloride) perturbation in PANC-1 cell line (Tahoe Therapeutics)

Increased expression (100):
- AKAP12 (A-kinase anchoring protein 12)
- ERRFI1 (ERBB receptor feedback inhibitor 1)
- HSP90B1 (heat shock protein 90 beta family member 1)
- TRIO (trio Rho guanine nucleotide exchange factor)
- FBL (fibrillarin rRNA 2'-O-methyltransferase)
- MYH9 (myosin heavy chain 9)
- SEPTIN9 (septin 9)
- SUPT5H (SPT5 homolog, DSIF elongation factor subunit)
- KCNMA1 (potassium calcium-activated channel subfamily M alpha 1)
- SPAG9 (sperm associated antigen 9)
- SMAD3 (SMAD family member 3)
- MACF1 (microtubule actin crosslinking factor 1)
- SMG1 (SMG1 nonsense mediated mRNA decay associated PI3K related kinase)
- FNDC3B (fibronectin type III domain containing 3B)
- AHNAK (AHNAK nucleoprotein)
- SFTPA2 (surfactant protein A2)
- HSP90AB1 (heat shock protein 90 alpha family class B member 1)
- NPM1 (nucleophosmin 1)
- SPTBN1 (spectrin beta, non-erythrocytic 1)
- PDE10A (phosphodiesterase 10A)
- ANLN (anillin, actin binding protein)
- UACA (uveal autoantigen with coiled-coil domains and ankyrin repeats)
- ERO1A (endoplasmic reticulum oxidoreductase 1 alpha)
- EEF1A1 (eukaryotic translation elongation factor 1 alpha 1)
- CRIM1 (cysteine rich transmembrane BMP regulator 1)
- MYOF (myoferlin)
- JMJD1C (jumonji domain containing 1C)
- P4HA1 (prolyl 4-hydroxylase subunit alpha 1)
- HSPA5 (heat shock protein family A (Hsp70) member 5)
- FMNL2 (formin like 2)
- TAF1D (TATA-box binding protein associated factor, RNA polymerase I subunit D)
- RPS2 (ribosomal protein S2)
- RERE (arginine-glutamic acid dipeptide repeats)
- HNRNPA2B1 (heterogeneous nuclear ribonucleoprotein A2/B1)
- CANX (calnexin)
- APP (amyloid beta precursor protein)
- ASAP2 (ArfGAP with SH3 domain, ankyrin repeat and PH domain 2)
- ITGB1 (integrin subunit beta 1)
- NAV2 (neuron navigator 2)
- APLP2 (amyloid beta precursor like protein 2)
- HSPA9 (heat shock protein family A (Hsp70) member 9)
- HNRNPU (heterogeneous nuclear ribonucleoprotein U)
- PGK1 (phosphoglycerate kinase 1)
- AFAP1 (actin filament associated protein 1)
- ANO6 (anoctamin 6)
- OGA (O-GlcNAcase)
- ZCCHC7 (zinc finger CCHC-type containing 7)
- DST (dystonin)
- EPRS1 (glutamyl-prolyl-tRNA synthetase 1)
- IGF2BP3 (insulin like growth factor 2 mRNA binding protein 3)
- BIRC3 (baculoviral IAP repeat containing 3)
- VCL (vinculin)
- CTBP2 (C-terminal binding protein 2)
- PCBP2 (poly(rC) binding protein 2)
- PICALM (phosphatidylinositol binding clathrin assembly protein)
- EIF4G2 (eukaryotic translation initiation factor 4 gamma 2)
- LARS1 (leucyl-tRNA synthetase 1)
- AFDN (afadin, adherens junction formation factor)
- SERPINE1 (serpin family E member 1)
- PPP6R3 (protein phosphatase 6 regulatory subunit 3)
- TNS3 (tensin 3)
- ADM (adrenomedullin)
- PLOD2 (procollagen-lysine,2-oxoglutarate 5-dioxygenase 2)
- KDM3A (lysine demethylase 3A)
- MATR3 (matrin 3)
- ANKRD11 (ankyrin repeat domain 11)
- IGF2BP2 (insulin like growth factor 2 mRNA binding protein 2)
- ENO1 (enolase 1)
- FLNB (filamin B)
- COL18A1 (collagen type XVIII alpha 1 chain)
- EEPD1 (endonuclease/exonuclease/phosphatase family domain containing 1)
- RNF220 (ring finger protein 220)
- ZNF638 (zinc finger protein 638)
- AGAP1 (ArfGAP with GTPase domain, ankyrin repeat and PH domain 1)
- XPO1 (exportin 1)
- SNX14 (sorting nexin 14)
- EIF3A (eukaryotic translation initiation factor 3 subunit A)
- BRD2 (bromodomain containing 2)
- MSN (moesin)
- PRKDC (protein kinase, DNA-activated, catalytic subunit)
- TAF15 (TATA-box binding protein associated factor 15)
- SBF2 (SET binding factor 2)
- CDK19 (cyclin dependent kinase 19)
- PTK2 (protein tyrosine kinase 2)
- FXR1 (FMR1 autosomal homolog 1)
- PKM (pyruvate kinase M1/2)
- NUP98 (nucleoporin 98 and 96 precursor)
- CENPF (centromere protein F)
- DDIT4 (DNA damage inducible transcript 4)
- ESYT2 (extended synaptotagmin 2)
- PUM2 (pumilio RNA binding family member 2)
- YWHAQ (tyrosine 3-monooxygenase/tryptophan 5-monooxygenase activation protein theta)
- SPATS2L (spermatogenesis associated serine rich 2 like)
- NCOR2 (nuclear receptor corepressor 2)
- ARHGEF12 (Rho guanine nucleotide exchange factor 12)
- PLEC (plectin)
- AP2B1 (adaptor related protein complex 2 subunit beta 1)
- LDHA (lactate dehydrogenase A)
- WNK1 (WNK lysine deficient protein kinase 1)
- RUNX1 (RUNX family transcription factor 1)

Decreased expression (100):
- VIM (vimentin)
- RPS16 (ribosomal protein S16)
- TMSB10 (thymosin beta 10)
- MT2A (metallothionein 2A)
- RPLP2 (ribosomal protein lateral stalk subunit P2)
- RPL35A (ribosomal protein L35a)
- RPLP1 (ribosomal protein lateral stalk subunit P1)
- FTL (ferritin light chain)
- RPS8 (ribosomal protein S8)
- RPS6 (ribosomal protein S6)
- RPL12 (ribosomal protein L12)
- RPS19 (ribosomal protein S19)
- TM4SF1 (transmembrane 4 L six family member 1)
- RPS24 (ribosomal protein S24)
- RPLP0 (ribosomal protein lateral stalk subunit P0)
- RPL23 (ribosomal protein L23)
- RPL36A (ribosomal protein L36a)
- RPL34 (ribosomal protein L34)
- TPT1 (tumor protein, translationally-controlled 1)
- CARD18 (caspase recruitment domain family member 18)
- PFN1 (profilin 1)
- RTN4 (reticulon 4)
- SLC38A2 (solute carrier family 38 member 2)
- RPS12 (ribosomal protein S12)
- RPS14 (ribosomal protein S14)
- RPL9 (ribosomal protein L9)
- GAPDH (glyceraldehyde-3-phosphate dehydrogenase)
- SCD (stearoyl-CoA desaturase)
- RPS13 (ribosomal protein S13)
- PABPC1 (poly(A) binding protein cytoplasmic 1)
- UQCRB (ubiquinol-cytochrome c reductase binding protein)
- RPL31 (ribosomal protein L31)
- PERP (p53 apoptosis effector related to PMP22)
- RPL21 (ribosomal protein L21)
- EIF1 (eukaryotic translation initiation factor 1)
- ATP5F1E (ATP synthase F1 subunit epsilon)
- OSMR (oncostatin M receptor)
- EIF3K (eukaryotic translation initiation factor 3 subunit K)
- RPS27 (ribosomal protein S27)
- RPL19 (ribosomal protein L19)
- RPL11 (ribosomal protein L11)
- VDAC1 (voltage dependent anion channel 1)
- RPL36 (ribosomal protein L36)
- EID2 (EP300 interacting inhibitor of differentiation 2)
- S100A6 (S100 calcium binding protein A6)
- RPL35 (ribosomal protein L35)
- RPS5 (ribosomal protein S5)
- RPS23 (ribosomal protein S23)
- CD44 (CD44 molecule (IN blood group))
- NDUFA1 (NADH:ubiquinone oxidoreductase subunit A1)
- LGALS1 (galectin 1)
- ASTN2 (astrotactin 2)
- PHLDA1 (pleckstrin homology like domain family A member 1)
- IFITM3 (interferon induced transmembrane protein 3)
- RPL37 (ribosomal protein L37)
- PHF14 (PHD finger protein 14)
- HMGB1 (high mobility group box 1)
- S100A10 (S100 calcium binding protein A10)
- RPS17 (ribosomal protein S17)
- PDCD5 (programmed cell death 5)
- HNRNPH1 (heterogeneous nuclear ribonucleoprotein H1)
- RPL27A (ribosomal protein L27a)
- ZBTB20 (zinc finger and BTB domain containing 20)
- RPS21 (ribosomal protein S21)
- MYL12B (myosin light chain 12B)
- RPL30 (ribosomal protein L30)
- RPL26 (ribosomal protein L26)
- COXFA4 (cytochrome c oxidase associated subunit FA4)
- NME2 (NME/NM23 nucleoside diphosphate kinase 2)
- RPS27A (ribosomal protein S27a)
- KLF6 (KLF transcription factor 6)
- NSRP1 (nuclear speckle splicing regulatory protein 1)
- CALM1 (calmodulin 1)
- RPL32 (ribosomal protein L32)
- FTH1 (ferritin heavy chain 1)
- COX6C (cytochrome c oxidase subunit 6C)
- POLR2L (RNA polymerase II, I and III subunit L)
- RPL18 (ribosomal protein L18)
- EGR1 (early growth response 1)
- NACA (nascent polypeptide associated complex subunit alpha)
- TFPI (tissue factor pathway inhibitor)
- EIF3J (eukaryotic translation initiation factor 3 subunit J)
- PNISR (PNN interacting serine and arginine rich protein)
- RAB7A (RAB7A, member RAS oncogene family)
- SON (SON DNA and RNA binding protein)
- METTL15 (methyltransferase 15, mitochondrial 12S rRNA N4-cytidine)
- RPL17-C18orf32 (RPL17-C18orf32 readthrough)
- RPS20 (ribosomal protein S20)
- RPL28 (ribosomal protein L28)
- CHCHD2 (coiled-coil-helix-coiled-coil-helix domain containing 2)
- SLC25A5 (solute carrier family 25 member 5)
- RBM25 (RNA binding motif protein 25)
- TBCA (tubulin folding cofactor A)
- ARHGAP29 (Rho GTPase activating protein 29)
- N4BP2L2 (NEDD4 binding protein 2 like 2)
- EIF5B (eukaryotic translation initiation factor 5B)
- WWTR1 (WW domain containing transcription regulator 1)
- TPI1 (triosephosphate isomerase 1)
- CBX3 (chromobox 3)
- COX5A (cytochrome c oxidase subunit 5A)
